# CPC006 HA1E 6H-rapamycin-11.1

Organism: Homo sapiens
Source: Enrichr library LINCS L1000 Chem Pert
Set type: genes differentially expressed after treatment with a drug or compound
Resource: https://clue.io/

Up-regulated or higher (29):
- ACAA2 (acetyl-CoA acyltransferase 2)
- ADRA1A (adrenoceptor alpha 1A)
- ALG12 (ALG12 alpha-1,6-mannosyltransferase)
- ALOX5AP (arachidonate 5-lipoxygenase activating protein)
- ANK2 (ankyrin 2)
- APOC4 (apolipoprotein C4)
- BBS4 (Bardet-Biedl syndrome 4)
- CASKIN2 (CASK interacting protein 2)
- CEP72 (centrosomal protein 72)
- COL2A1 (collagen type II alpha 1 chain)
- COPZ1 (coat protein complex I subunit zeta 1)
- DNAI2 (dynein axonemal intermediate chain 2)
- DUOX2 (dual oxidase 2)
- GBE1 (1,4-alpha-glucan branching enzyme 1)
- GJB3 (gap junction protein beta 3)
- GNAI3 (G protein subunit alpha i3)
- IGHM (immunoglobulin heavy constant mu)
- IL12A (interleukin 12A)
- IL16 (interleukin 16)
- ITGB3 (integrin subunit beta 3)
- MRPL24 (mitochondrial ribosomal protein L24)
- NPAS1 (neuronal PAS domain protein 1)
- NR2F6 (nuclear receptor subfamily 2 group F member 6)
- PMPCA (peptidase, mitochondrial processing subunit alpha)
- PNLIPRP2 (pancreatic lipase related protein 2 (gene/pseudogene))
- PTBP2 (polypyrimidine tract binding protein 2)
- PTK2B (protein tyrosine kinase 2 beta)
- SMNDC1 (survival motor neuron domain containing 1)
- ST3GAL6 (ST3 beta-galactoside alpha-2,3-sialyltransferase 6)

Down-regulated or lower (5):
AKAP13, AKR1C1, CYB5B, FAM120A, PAK1
